# BRD-K09304381

Organism: Homo sapiens
Source: Harmonizome dataset LINCS L1000 CMAP Chemical Perturbation Consensus Signatures
Set type: small molecule perturbation
Association: gene-small molecule associations by differential expression of gene following small molecule perturbation
Measurement: gene expression by L1000 assay

Increased expression (297):
KRT12, ZNF132, PJA1, MUC1, TRH, EPCAM, LAMA3, TRO, PIWIL2, TMC7, TBXA2R, AIPL1, ADAMTS2, EVA1B, ADAMTSL2, MAPK13, SHB, NME8, RNF17, PRF1, DDX52, UXS1, BDKRB1, SLC30A10, ST3GAL1,
UTS2, PBX2P1, PCOLCE, ALDH1A3, VGLL1, SLC1A5, CNGA1, WNT11, CD177, GREM2, KRT19, ABHD14A, NCR1, TRMT9B, KCNK3, GABRR1, ANKRD53, PKD1L1-AS1, PLSCR2, TUBA3D, KRTAP1-1, STOML1, ANXA9, KCNK10, KCNK2,
C11orf21, MROH7, FRAS1, RING1, FGF3, KCNB2, SLC35F5, USP46, KAZALD1, LINC01565, SLPI, BEND5, KCTD17, RNF24, GPX7, RASAL2, OR2B2, SLC6A11, CCNJL, KRT14, PTPRU, KIR3DL1, NGF, ZNF821, CRIP1,
PLCXD1, EIF4E, THNSL1, VWA1, PSPH, GP5, DENND2D, DMP1, TMEM165, PSEN2, RS1, SEMA6B, OLFML3, TBX4, NGFR, SRR, CMA1, FBLN1, MAP2K3, CRHR1, CCL2, PDHA2, F8, NKX3-1, KRT34,
IRGC, SEC14L1P1, ANXA11, LARP6, CRYBA4, CHRD, MAGEB3, WFDC1, CD7, KRT37, PKLR, PTGER1, ASPSCR1, TRMT61A, MMP19, EPO, CPB1, ATPAF2, ATG101, POGLUT1, UPK3B, GCNT4, OR2H2, SCN9A, KNL1,
GZMH, EXOSC7, NCBP3, DOCK5, DMRT1, TGM1, STON1, PHLDA2, TNFSF14, DDX43, TSSK1B, IL26, FABP3, SLC2A1, GBA1LP, BYSL, STK32B, KCNQ4, CASS4, CILK1, C5AR2, KCNH1, SOCS3, MFAP4, DKK1,
BRDT, SPINT1, HSPB7, YWHAZ, SLCO4C1, USP5, THPO, DUOX1, ZNF236, TBKBP1, SCN5A, MTERF3, SART3, CD248, BARX1, FXYD7, CDH9, CYP26B1, HECW1, OLFML1, HAS2, NABP1, TMEM208, ADRA2C, PLAGL1,
TRAPPC14, SHH, ADGRF1, MFAP2, UPK2, KERA, CSF3, ALPL, PI3, FGR, MAP1LC3C, FNDC8, SYNE3, TMPRSS2, TPSAB1, CRISP2, MPDU1, RAB25, GFOD1, VEGFC, KRT9, RNF125, ARTN, CAMSAP2, TRAPPC8,
LRP3, P2RX6, STEAP1B, PXDC1, HEG1, PPP1R2C, GPR161, JUN, PDE11A, LY6G6C, RARG, PLEKHA2, INKA2, LTBP4, TNNI3K, WDR77, PDCD2, IL1A, ZNF79, PANK2, KRT33B, TAS2R16, SCN11A, TOE1, DYM,
SPAG7, CELP, AVPR1A, ADAM29, CRISPLD2, DPM3, TRAPPC13, RBPJL, CFD, MLN, ESRRB, AOC3, INSL5, SYCE1L, IBSP, LRP1, RNF32, TGFBR3, SAR1A, SOX15, CLCF1, ABCA11P, CYP4B1, ZNF362, C1orf56,
LIPC, RUNX1, PIEZO2, TGFB1I1, RHOD, TNS1, ABCA8, MATN3, GABRA3, MAP4K5, VEGFA, ALOX12B, GRK1, HTR5A, RBMXL2, FOSL1, TMA16, INSL3, SMTN, SCN7A, MAGIX, CTPS1, IL10, CA4, SOCS5,
FZD1, PRRX2, LAMB2, ZNF157, CYLC2, DDX21, IGF2-AS, HERC4, AGBL3, OAZ3, HOXB8, SLC38A7, ZSCAN9, HIF1AN, NTRK1, ZBED2, S1PR5, CLIC3, RAP1B, ELN, HSPB6, OR3A2

Decreased expression (224):
HSP90B2P, ITGB5, STK25, CBR1, BDH1, CD14, APOBEC1, CCR1, MS4A6A, CSNK1A1, PMEL, DCT, PEX1, FOXN2, BMX, FLT4, PAQR6, ARHGEF5, KATNIP, DNAH6, TPX2, STX1A, SEPTIN2, TNFSF10, CSF1R,
SSB, ENTPD1, ARL6IP5, PTEN, SLC45A2, CENPF, RPGR, ASF1A, USP18, MBNL2, EVI2A, NUP62, CD163, LUZP4, AIF1, GIGYF2, CEP350, SP100, NDUFA10, CUL3, SFRP1, PNMA8A, ZBED4, MELK, SERHL2,
ZDHHC11, MFF, DYNC2H1, MAFB, ERCC6L, NAXD, UIMC1, CAPN10, TBC1D12, FUZ, APOE, H2BC3, NIPBL, MCUB, FARP2, SLC7A7, HMGB1, DCTN4, ZNF277, C2CD2L, TPD52, RPS6KA5, RNF185, FAF1, SCP2,
AMBRA1, ETS2, CLEC2B, UBL3, DARS2, CTAGE9, SPTLC2, PLCH1, TBC1D4, PPP1R7, TBC1D31, SLCO2B1, PRCP, GLYR1, ASPM, SLC6A15, HJURP, IFIH1, SENP6, CEP55, LMO2, XAF1, TFAP2A, CCR2, ELF1,
FMR1, LRRC14, FAM184A, SYF2, SF3B1, ANKHD1, ANKZF1, NTSR2, ICOS, IFIT3, WASF3, NSUN5, CCP110, PARD3, STXBP6, CD86, DDX50, TOM1L1, PDS5A, MC4R, ZNF75D, IMMT, NCKAP1L, TYR, DDIT3,
KIDINS220, AKR1B10, RIGI, EDEM2, SAMSN1, PUM1, CFAP74, PRDM13, GSTM1, TDRD7, CPVL, PDK3, SAMD9, WRN, IFT88, ARHGEF6, LMO3, WDFY3, KIF20A, FGD6, NTS, FCGR2A, SDCBP, RHOH, PASK,
AKAP9, CHMP2A, MCF2L, RC3H2, BASP1, MACROH2A1, CLK4, NDUFB8, OMG, STX16, EAF2, DHX40, GSTM2, MOSPD2, STOML2, PRDX1, TREM2, FOXN3, PSMC2, SCLY, NSUN5P1, GIMAP4, TBXT, PMPCB, PCLAF,
ICAM3, TELO2, CASP1, CEP162, TIAL1, RB1, CYB5R4, CDC50A, BUB1, SGSM3, FGF1, NAGA, USPL1, MEFV, NECAP2, BORA, ABCC5, CSPP1, COBL, COPS5, PDLIM3, GPR37, C3AR1, PIK3C2G, PNMA2,
IK, SOX4, EPS15, UCHL1, PRG3, IL33, PRMT2, ZBTB1, PILRA, NDUFS1, PTPRC, SH2D1A, PPP4R3A, PMAIP1, ANKMY1, DNAI1, ZNF133, CFAP45, ZCCHC2, PPWD1, MKI67, PLA1A, HDHD5, PSMD1
